Set: CPC002 VCAP 6H-thm-i-94-10.0
Species: Homo sapiens
Database: Enrichr library LINCS L1000 Chem Pert
Set type: genes differentially expressed after treatment with a drug or compound
Resource: https://clue.io/

Up-regulated or higher (68):
ACRV1, ADAR, ADCK2, AKR1C3, ALAS1, AP3S2, APBA1, APMAP, ARHGAP19, ARHGAP22, ARHGAP33, ARHGAP35, ARL4C, ATP2B1, ATP6V0E1, ATXN2L, AURKA, C1QA, C1QB, CALU, CCKBR, CD44, CDC14B, CDK10, CHMP6,
CLEC16A, CLN8, COCH, COL10A1, DICER1, E2F3, ECEL1, EN1, ENPP1, EPB41L1, EPHA3, EPS8L1, FAM234B, FCGR2C, GADD45A, GHR, HSPH1, IPO9, KAT7, KHDRBS3, LAP3, LILRA6, MAP3K4, NOTCH1, NOX4,
NPAS1, NPTN, NRG1, PAGR1, PIGH, POU3F2, PPIL2, PRKCQ, PRY, PTPRC, RNGTT, SPAG7, STUM, TBC1D1, TJP1, TNFRSF25, WASHC3, ZNF586

Down-regulated or lower (70):
PVRIG, PDE4DIP, ARHGAP25, UBE2L6, CDC45, EDA, APRT, CASP6, LYRM1, AKT1, COL8A1, DKK3, P3H2, SHB, MYL9, MOG, NUS1P3, CAPNS1, SMNDC1, MFNG, DUSP3, ALX3, TPD52L2, ARL3, CADM4,
AGK, GPR161, PIGB, OXCT1, HMG20B, DVL3, CDC42, CASP3, RFX5, SNTB2, AURKA, RECK, PAK6, NUP93, BABAM2, HMBS, DEGS1, CTNND1, ARID4B, DAXX, BAD, METRN, AKR1C1, ELAVL1, PAFAH1B1,
AUP1, COL6A1, BLCAP, SEC61A2, PGRMC1, PTPRK, P2RY13, CYP2A7P1, HLA-DMA, LINC01565, ATP2C1, CSPG5, CROCC, ASGR1, DNAH17, DHRS2, CDHR1, PMM2, KCNJ13, NUP210
